# Fingolimod (hydrochloride)_NCI-H23

Organism: Homo sapiens
Source: Harmonizome dataset Tahoe Therapeutics Tahoe 100M Perturbation Atlas
Set type: drug perturbation
Association: gene-drug perturbation associations by differential expression of gene following drug perturbation
Measurement: gene expression by RNA-seq

Fingolimod (hydrochloride) perturbation in NCI-H23 cell line (Tahoe Therapeutics)

Increased expression (100):
- AKAP12 (A-kinase anchoring protein 12)
- ERRFI1 (ERBB receptor feedback inhibitor 1)
- HSP90AB1 (heat shock protein 90 alpha family class B member 1)
- COPA (coat protein complex I subunit alpha)
- HSP90B1 (heat shock protein 90 beta family member 1)
- ERO1A (endoplasmic reticulum oxidoreductase 1 alpha)
- ZCCHC7 (zinc finger CCHC-type containing 7)
- KDM2A (lysine demethylase 2A)
- AKAP9 (A-kinase anchoring protein 9)
- TPM3 (tropomyosin 3)
- GOLGB1 (golgin B1)
- P4HB (prolyl 4-hydroxylase subunit beta)
- KTN1 (kinectin 1)
- POTEF (POTE ankyrin domain family member F)
- GFPT1 (glutamine--fructose-6-phosphate transaminase 1)
- PYGL (glycogen phosphorylase L)
- GOLGA4 (golgin A4)
- ANO6 (anoctamin 6)
- BNIP3L (BCL2 interacting protein 3 like)
- HELZ (helicase with zinc finger)
- MSN (moesin)
- BRD2 (bromodomain containing 2)
- BBX (BBX high mobility group box domain containing)
- CLTC (clathrin heavy chain)
- ITPR2 (inositol 1,4,5-trisphosphate receptor type 2)
- CSNK1A1 (casein kinase 1 alpha 1)
- EEF2 (eukaryotic translation elongation factor 2)
- HSPA9 (heat shock protein family A (Hsp70) member 9)
- SLC2A3 (solute carrier family 2 member 3)
- GBE1 (1,4-alpha-glucan branching enzyme 1)
- CANX (calnexin)
- P4HA1 (prolyl 4-hydroxylase subunit alpha 1)
- SEC31A (SEC31 homolog A, COPII component)
- ESYT2 (extended synaptotagmin 2)
- PDIA6 (protein disulfide isomerase family A member 6)
- CCNL1 (cyclin L1)
- CAMTA1 (calmodulin binding transcription activator 1)
- PDIA3 (protein disulfide isomerase family A member 3)
- TTC3 (tetratricopeptide repeat domain 3)
- SRP54 (signal recognition particle 54)
- IGF2 (insulin like growth factor 2)
- DSPP (dentin sialophosphoprotein)
- FNIP1 (folliculin interacting protein 1)
- FXR1 (FMR1 autosomal homolog 1)
- USP34 (ubiquitin specific peptidase 34)
- NLGN1 (neuroligin 1)
- TOP2A (DNA topoisomerase II alpha)
- PCBP2 (poly(rC) binding protein 2)
- CTTN (cortactin)
- ZFC3H1 (zinc finger C3H1-type containing)
- AFF3 (ALF transcription elongation factor 3)
- KMT2E (lysine methyltransferase 2E (inactive))
- ANKRD36 (ankyrin repeat domain 36)
- ATXN1 (ataxin 1)
- KMT5B (lysine methyltransferase 5B)
- BIRC6 (baculoviral IAP repeat containing 6)
- XPO1 (exportin 1)
- SMG1 (SMG1 nonsense mediated mRNA decay associated PI3K related kinase)
- PRELID2 (PRELI domain containing 2)
- MYH9 (myosin heavy chain 9)
- ASH1L (ASH1 like histone lysine methyltransferase)
- HNRNPC (heterogeneous nuclear ribonucleoprotein C)
- TMF1 (TATA element modulatory factor 1)
- MYOF (myoferlin)
- PATJ (PATJ crumbs cell polarity complex component)
- GOLT1B (golgi transport 1B)
- SRPK1 (SRSF protein kinase 1)
- SF3B1 (splicing factor 3b subunit 1)
- GNAI3 (G protein subunit alpha i3)
- ACTR3 (actin related protein 3)
- NUP58 (nucleoporin 58)
- RNMT (RNA guanine-7 methyltransferase)
- SET (SET nuclear proto-oncogene)
- NOTCH2 (notch receptor 2)
- WNK1 (WNK lysine deficient protein kinase 1)
- JAK1 (Janus kinase 1)
- NRDC (nardilysin convertase)
- GPATCH2L (G-patch domain containing 2 like)
- RLF (RLF zinc finger)
- EEF1A1 (eukaryotic translation elongation factor 1 alpha 1)
- HUWE1 (HECT, UBA and WWE domain containing E3 ubiquitin protein ligase 1)
- EIF2AK3 (eukaryotic translation initiation factor 2 alpha kinase 3)
- NDRG1 (N-myc downstream regulated 1)
- SRRM1 (serine and arginine repetitive matrix 1)
- TPX2 (TPX2 microtubule nucleation factor)
- JMJD1C (jumonji domain containing 1C)
- MYO6 (myosin VI)
- TBC1D23 (TBC1 domain family member 23)
- EHBP1 (EH domain binding protein 1)
- LMAN1 (lectin, mannose binding 1)
- SBNO1 (strawberry notch homolog 1)
- UBC (ubiquitin C)
- POLR2B (RNA polymerase II subunit B)
- SUCO (SUN domain containing ossification factor)
- ACBD3 (acyl-CoA binding domain containing 3)
- BRD4 (bromodomain containing 4)
- TBC1D15 (TBC1 domain family member 15)
- BPNT2 (3'(2'), 5'-bisphosphate nucleotidase 2)
- NSD1 (nuclear receptor binding SET domain protein 1)
- SUPT6H (SPT6 homolog, histone chaperone and transcription elongation factor)

Decreased expression (100):
- TMSB10 (thymosin beta 10)
- GRAMD1B (GRAM domain containing 1B)
- VIM (vimentin)
- GAPDH (glyceraldehyde-3-phosphate dehydrogenase)
- TFPI2 (tissue factor pathway inhibitor 2)
- IGF1R (insulin like growth factor 1 receptor)
- RPS21 (ribosomal protein S21)
- RPL23 (ribosomal protein L23)
- RPL35A (ribosomal protein L35a)
- PTMA (prothymosin alpha)
- THSD4 (thrombospondin type 1 domain containing 4)
- RPS8 (ribosomal protein S8)
- PDE4D (phosphodiesterase 4D)
- RPL19 (ribosomal protein L19)
- RIMS2 (regulating synaptic membrane exocytosis 2)
- RPLP1 (ribosomal protein lateral stalk subunit P1)
- RPL12 (ribosomal protein L12)
- RPL26 (ribosomal protein L26)
- RPS27 (ribosomal protein S27)
- OSMR (oncostatin M receptor)
- TXNRD1 (thioredoxin reductase 1)
- RPLP2 (ribosomal protein lateral stalk subunit P2)
- RPL34 (ribosomal protein L34)
- DNAH14 (dynein axonemal heavy chain 14)
- SLC38A2 (solute carrier family 38 member 2)
- CDK17 (cyclin dependent kinase 17)
- KLF6 (KLF transcription factor 6)
- AHNAK (AHNAK nucleoprotein)
- RPS19 (ribosomal protein S19)
- BASP1 (brain abundant membrane attached signal protein 1)
- RPS3 (ribosomal protein S3)
- RPS24 (ribosomal protein S24)
- NHS (NHS actin remodeling regulator)
- RPS27A (ribosomal protein S27a)
- ZFAND3 (zinc finger AN1-type containing 3)
- MYL12B (myosin light chain 12B)
- STAT1 (signal transducer and activator of transcription 1)
- ZNFX1 (zinc finger NFX1-type containing 1)
- TPT1 (tumor protein, translationally-controlled 1)
- ATP11A (ATPase phospholipid transporting 11A)
- RPS4X (ribosomal protein S4 X-linked)
- RPL11 (ribosomal protein L11)
- FUS (FUS DNA/RNA binding protein)
- RPS15 (ribosomal protein S15)
- HNRNPA2B1 (heterogeneous nuclear ribonucleoprotein A2/B1)
- IFI6 (interferon alpha inducible protein 6)
- NFE2L2 (NFE2 like bZIP transcription factor 2)
- ATP5F1E (ATP synthase F1 subunit epsilon)
- RPL37 (ribosomal protein L37)
- RPS29 (ribosomal protein S29)
- RPS12 (ribosomal protein S12)
- IMMP2L (inner mitochondrial membrane peptidase subunit 2)
- RPL37A (ribosomal protein L37a)
- PHLDB2 (pleckstrin homology like domain family B member 2)
- SIPA1L1 (signal induced proliferation associated 1 like 1)
- NIPBL (NIPBL cohesin loading factor)
- TM4SF1 (transmembrane 4 L six family member 1)
- RPS6 (ribosomal protein S6)
- YWHAB (tyrosine 3-monooxygenase/tryptophan 5-monooxygenase activation protein beta)
- RPL32 (ribosomal protein L32)
- PTPN12 (protein tyrosine phosphatase non-receptor type 12)
- RPL35 (ribosomal protein L35)
- FMNL2 (formin like 2)
- DENND5B (DENN domain containing 5B)
- FBXO11 (F-box protein 11)
- HSP90AA1 (heat shock protein 90 alpha family class A member 1)
- ACTG1 (actin gamma 1)
- SMURF2 (SMAD specific E3 ubiquitin protein ligase 2)
- NCOA7 (nuclear receptor coactivator 7)
- TRIO (trio Rho guanine nucleotide exchange factor)
- GNAS (GNAS complex locus)
- RPL36 (ribosomal protein L36)
- RPS17 (ribosomal protein S17)
- RPL38 (ribosomal protein L38)
- PNPT1 (polyribonucleotide nucleotidyltransferase 1)
- RPLP0 (ribosomal protein lateral stalk subunit P0)
- PDE10A (phosphodiesterase 10A)
- RPL5 (ribosomal protein L5)
- RPL28 (ribosomal protein L28)
- PARP14 (poly(ADP-ribose) polymerase family member 14)
- LOC112694756 (uncharaterized LOC112694756)
- RPL31 (ribosomal protein L31)
- NAP1L1 (nucleosome assembly protein 1 like 1)
- RPL8 (ribosomal protein L8)
- ZFR (zinc finger RNA binding protein)
- TFPI (tissue factor pathway inhibitor)
- UBTF (upstream binding transcription factor)
- RPL18 (ribosomal protein L18)
- RTN4 (reticulon 4)
- EIF4A1 (eukaryotic translation initiation factor 4A1)
- RPL9 (ribosomal protein L9)
- RPL27 (ribosomal protein L27)
- TPI1 (triosephosphate isomerase 1)
- RPS23 (ribosomal protein S23)
- ASAP1 (ArfGAP with SH3 domain, ankyrin repeat and PH domain 1)
- PFN1 (profilin 1)
- RPS20 (ribosomal protein S20)
- RAD51B (RAD51 paralog B)
- RPS14 (ribosomal protein S14)
- PLSCR1 (phospholipid scramblase 1)
